Organism: Homo sapiens
Source: Harmonizome dataset NIBR DRUG-seq U2OS MoA Box Gene Expression Profiles
Set type: drug perturbation
Association: gene-drug perturbation associations by differential expression of gene following drug perturbation
Measurement: gene expression by RNA-seq

Increased expression (24):
APRT NME1 TMSB10 COX7C SCN11A UPP1 FAU RPL23 MT2A VAPA ELOVL3 RPS19BP1 RNASEH2C RPL31 TIMM50 CDCA4 PGP FBXW5 PSMB3 SSR4 FAM151B EIF4EBP1 ETFB PSMB4

Decreased expression (1):
HECTD4

Set: CC-07-DV77_10uM
Dose=10uM, 1-Cyclopentyl-3-ethyl-6-(3-ethoxy-4-pyridyl)-pyrazolo[3,4-d]pyrimidin4-one, Phosphodiesterase V (PDE5A) Inhibitors;Phosphodiesterase PDE11A Inhibitors targeting PDE5A, PDE11A (Novartis, 135409530)
Link: https://pubchem.ncbi.nlm.nih.gov/compound/135409530
